Set: CPC017 A375 6H-angiogenesis inhibitor-10.0
Species: Homo sapiens
Database: Enrichr library LINCS L1000 Chem Pert
Set type: genes differentially expressed after treatment with a drug or compound
Resource: https://clue.io/

Up-regulated or higher (47):
LOC100508797, BMP10, SNCA, OPLAH, GRID2, ARIH1, CNOT3, ADH5, MNAT1, SMNDC1, ERG, NRG1, ASRGL1, RRN3, MAIP1, ARL6IP4, TANC2, WWOX, CNOT8, EPOR, SLC14A2, RNF34, OTUB1, CYP2W1, DNASE2,
DPT, CBLL1, IRS1, C1orf35, APBA1, CYP51A1, HSD17B11, RAB2A, APC, LMO4, ITCH, IFI44L, IER3IP1, CTBP2, KRT10, DMWD, NPTN, RBM15B, DECR2, CLDN15, C5, KLHL26

Down-regulated or lower (51):
- ADAP1 (ArfGAP with dual PH domains 1)
- ADAR (adenosine deaminase RNA specific)
- ADGRB3 (adhesion G protein-coupled receptor B3)
- AICDA (activation induced cytidine deaminase)
- AK2 (adenylate kinase 2)
- AMDHD2 (amidohydrolase domain containing 2)
- ANK2 (ankyrin 2)
- ARHGEF40 (Rho guanine nucleotide exchange factor 40)
- ARID4B (AT-rich interaction domain 4B)
- ASB1 (ankyrin repeat and SOCS box containing 1)
- BBS4 (Bardet-Biedl syndrome 4)
- C2CD2 (C2 calcium dependent domain containing 2)
- CACNB2 (calcium voltage-gated channel auxiliary subunit beta 2)
- CCL8 (C-C motif chemokine ligand 8)
- CD47 (CD47 molecule)
- CD84 (CD84 molecule)
- CDC27 (cell division cycle 27)
- CDC45 (cell division cycle 45)
- CDH18 (cadherin 18)
- CEP97 (centrosomal protein 97)
- CHIC2 (cysteine rich hydrophobic domain 2)
- CLDN9 (claudin 9)
- CTSE (cathepsin E)
- CYLD (CYLD lysine 63 deubiquitinase)
- DAXX (death domain associated protein)
- DNAJC22 (DnaJ heat shock protein family (Hsp40) member C22)
- EEF1D (eukaryotic translation elongation factor 1 delta)
- EGFR (epidermal growth factor receptor)
- EHMT1 (euchromatic histone lysine methyltransferase 1)
- EIF2B3 (eukaryotic translation initiation factor 2B subunit gamma)
- GBE1 (1,4-alpha-glucan branching enzyme 1)
- GPATCH3 (G-patch domain containing 3)
- HNRNPH2 (heterogeneous nuclear ribonucleoprotein H2)
- IDH3G (isocitrate dehydrogenase (NAD(+)) 3 non-catalytic subunit gamma)
- IPO9 (importin 9)
- ITCH (itchy E3 ubiquitin protein ligase)
- ITGB5 (integrin subunit beta 5)
- KAZN (kazrin, periplakin interacting protein)
- KBTBD2 (kelch repeat and BTB domain containing 2)
- KLHL27 (kelch like family member 27)
- LOC440434
- NR3C1 (nuclear receptor subfamily 3 group C member 1)
- NR3C2 (nuclear receptor subfamily 3 group C member 2)
- NUP188 (nucleoporin 188)
- OXA1L (OXA1L mitochondrial inner membrane insertase)
- OXCT1 (3-oxoacid CoA-transferase 1)
- PIN1 (peptidylprolyl cis/trans isomerase, NIMA-interacting 1)
- PSME2 (proteasome activator subunit 2)
- SOX11 (SRY-box transcription factor 11)
- STAT5B (signal transducer and activator of transcription 5B)
- STK39 (serine/threonine kinase 39)
